Organism: Homo sapiens
Source: Harmonizome dataset Tahoe Therapeutics Tahoe 100M Perturbation Atlas
Set type: drug perturbation
Association: gene-drug perturbation associations by differential expression of gene following drug perturbation
Measurement: gene expression by RNA-seq

Increased expression (100):
TSC22D2 ERO1A HSP90B1 NDRG1 FNDC3B ELL2 FAM13A RNF145 NPEPPS MAP4K5 TFG KMT2E FXR1 RBPJ NAMPT GPRC5A UBA6 MARCHF6 FAM3C HIF1A TRIO ADAM9 EPS8 DSCAM GPBP1
HSPA5 CCNL1 TOP1 DHX15 CDC73 SPAG9 QKI PGK1 ANXA5 AKAP13 RYBP SLMAP ERRFI1 CTNNB1 MYO6 WAC NUP58 UGCG B3GNT5 COPA RHEB USP3 NCKAP1 SREK1 ZNF292
DYRK1A SSBP2 MEF2A PRRC1 GOLGA4 PAPOLA KDM3A MAP4K4 FHIP1A PTK2 TRA2A RAD21 NRIP1 YTHDC1 PPP2R2A CAPZA2 ATP11B MATR3 RASA2 PTPN12 STRN3 PUM1 LRRFIP2 KDM6A ATP13A3
RAB1A SDC4 RIOK3 PJA2 PUM2 CPNE8 RBM25 PELI1 ASPH MIER1 RAD23B ECT2 DUSP10 PABPC1 RRAS2 DHX9 GPCPD1 UBR5 SEC23A FAM162A NDFIP1 UPP1 HOMER2 TENT2 RTN4

Decreased expression (100):
LPP SAMD4A EXT1 HSP90AA1 ACTG1 TMSB10 EFNA5 ZSWIM6 LIMCH1 CCND1 PARP14 RPS3 FBXO32 KRT7 TPT1 RPS8 S100A10 STAT1 VCL ISG15 RNF213 LMO7 LAMC2 TPM4 RPL34
IFI6 PTMA RPL23 LMNA RPL19 RPLP1 MAP3K13 RAB11FIP1 RACK1 ZBTB20 GOLGB1 AHNAK IFI16 DYNC1H1 ENO1 ALCAM ATXN1 RPS29 RIGI IFI27 ATP11A RPL37A MAP1B KRT18 MYO1E
NAV2 RPS17 RBM47 ETV6 MX1 RRBP1 PALLD MX2 INTS6 PGBD5 MYOF RPL8 SPATS2L ITGA2 CSTB LAMB3 RPS12 PLSCR1 SEC31A RPL37 RPL32 MAML2 SP100 GAPDH ARHGEF3
KRT8 SVIL RPL36 AHNAK2 SOX4 BLZF1 TPI1 IFIH1 TMSB4X WARS1 RAB7A TBCA KRT19 ARHGAP20 CALM1 IFIT3 RPS27A TEAD1 INPP4B GNAS DDX60 BAZ1A ZC3HAV1 TIMP2 SQSTM1

Gene list: Bexarotene_NCI-H2347
Bexarotene perturbation in NCI-H2347 cell line (Tahoe Therapeutics)
